# Parkinson's disease DOID-14330 human GSE19587 sample 741

Organism: Homo sapiens
Source: Enrichr library Disease Perturbations from GEO
Set type: genes differentially expressed in disease samples or models against controls
Resource: http://www.ncbi.nlm.nih.gov/geo/

Up-regulated or higher (158):
HSP90AA1, TSPYL4, HNRNPA2B1, TAC1, MORF4L1, MIR124-1HG, EVI2A, RPL39, ACTG1, UQCRB, OPHN1, RGS2, FTH1, DNAJB1, TF, CLDND1, PNRC1, HSPA1A, GPNMB, DAPP1, RAD21, SDCBP, PAM, ZIC1, SPG21,
NACA4P, ZNF611, FKSG49, ACTB, NACA, HSPB1, RPL6, CAPZA1, CYCS, RPL37A, DYNLL1, HSPH1, RPS20, HMGN3, GOLGA8H, GFAP, LOC399491, GTF2IP1, MATR3, KCTD12, CHORDC1, SLC5A3, ATP5F1E, SELENOP, FBXW12,
ZNF721, PRNP, UBC, SCD, AHSA1, RPL5, TUBA1A, HSPA6, CD74, MKNK2, CDK2AP1, ARGLU1, ZNF160, SERPINH1, PRR11, CALM2, HSPA8, UBB, RPL24, PDE4C, HSD17B4, P4HA1, SCD5, RPL9, HAUS2,
RAB6C, PMP2, COX7A2, SLC35E1, YWHAB, RPL27, HERC2P9, HOXA5, PTPRO, TUBB2B, RPS27L, RPL30, KCNJ2, EEF1A1, DNAJB6, TMA7, HSPD1, SCHIP1, EEF1A1P9, B2M, ATP1B1, RTN1, XIST, DPYSL2, RPL23A,
LOC100272216, GLUL, MS4A6A, SULT1A4, PEG3, NPM1, STMN4, PTGES3, GEM, RPL41, DEGS1, SATB1, PLP1, HSPA1B, GPM6B, DNAJA1, LAMP1, PARK7, VAPA, DDX5, DIP2A, RTN4, RPL37, HNRNPA1P10, SPP1,
PPP1R3C, RPS4X, GJA1, PKD1P1, MORF4L2, UST, DNAJC6, TSPAN13, PLSCR4, NPIPA1, GNAS, QKI, HNRNPA1, CACYBP, BCAS1, MBP, SLC38A2, ZNF189, PGF, HUWE1, FKBP4, LIMCH1, RPLP1, LOC100509558, CALM1,
EIF4A2, RGS5, RPS23, RPS3A, RPS7, TMSB4X, KLHL2, TPT1

Down-regulated or lower (442):
RTL8C PAMR1 MT1E ACTR10 SPTAN1 SNN PKM ATP6V1E1 PHC2 RPL10A RNASE1 TBCB PSMB4 SEC61B MAGED1 VDAC2 EIF3H CBR1 RPL35 SEPTIN9 DCTN3 CAPNS1 NHP2 HMGN2 DAZAP2
CRYAB PTTG1IP GLG1 KIF1B PTPRZ1 PAQR6 SRSF5 CNP MX1 GDF1 TSR2 CLNS1A COX8A FAM171A1 ITM2C ABHD17A GSTM2 DYNC1LI2 PSMA6 TUBB3 EDN1 NDRG1 NDUFA13 DDB1 RPL4
PRKCSH STUB1 COX7C MXRA7 RMDN3 MYO18A ALAD RPL34 ADGRG1 TAGLN EEF2 FAM107A TFRC LRP10 BAG6 ARF1 PACS2 PSMC2 CIRBP RPLP0 EIF4A1 MSN GNAI2 GPX1 ROGDI
RPS16 PRODH PFKM MT2A PHB2 SEMA4C ENO2 ARMCX6 SARS1 IPO13 RPL7A WLS ADD3 PLPP3 ANAPC5 ACADVL ADD1 DTX4 GSTM5 PFN2 ZNF706 PIK3C2B ENO1 AQP1 NPIPB5
LANCL1 NELFE OMG CYB5R3 COL9A2 FIS1 TPCN1 PLLP NBPF10 RPS5 SYT11 EIF4H HBB PFDN1 GPX3 RPL15 LGALS3 KDM5D NUP43 HLA-E ARHGEF18 SERPINB6 TUBB RPS18 NEFM
PTDSS1 NDUFB4 MYRF FADS1 USP4 RAC1 SDHA DUSP22 RPS12 ANP32B PMP22 CERS2 CTNND2 TIMP1 UQCRC1 NCOA4 HMGB1 ANXA2 RHOA NDRG4 NES TJP2 DDX24 NKX2-2 S100A10
SALL2 COX7B VPS35 LIPA IFI44L MAN2A2 C3 RPL17 EEF1G POLR2I TUBB4B TRMT5 RPS14 PYGB FNBP1 RPSA PPP1R16B ZCCHC24 GABARAP COX6B1 CLIP3 GPX4 SLC6A1 PTK2 RPL21
USP11 VAMP3 CCDC92 DYNC1H1 MYLK RPL36 RPL3 SNHG32 RPS2 FGF1 TMBIM1 RPL26 LMTK1 ANK2 RHOC DEPP1 ATP5MF PI4KAP1 PLD3 ATP6V0D1 ISCU SASH1 SPCS1 COX4I1 PACSIN2
APOD GAPDH PAAF1 RPS15 AHCYL1 GAS7 CLUH HLA-C TRIM44 RPS27A EIF3CL CEBPB NDUFA10 MAP6D1 ATP1B2 SDC4 C4A VIM NUCLEOLIN TPI1 PUF60 PHF11 CYFIP2 CLDN5 DAAM2
COLGALT2 CLTC APLP1 MSL1 RHOB CD81 PLEKHB1 IFITM2 BACE1 ATP5F1B CTDSP1 SGK1 PIP4K2A CRTC3 ERH PAPSS1 DDR1 ACTN4 EPAS1 DBNDD2 PFDN5 ACSBG1 ATP6V1G2 LGALS3BP VWF
PAIP2B MPRIP RASL12 SNTA1 HSPB8 TUBA1B U2AF1 APMAP UQCR10 LGALS1 RPL13A HAPLN2 MT1X ADAP1 CLTA MT1H TTYH1 RPL27A HIP1R SFN PITPNB DDX21 WDR7 H3-3B TBCA
STON1 CST3 MIR1244-3 C14orf132 TOMM6 ADIPOR2 QARS CLU PLCD1 QDPR AARS1 RHOG SLC38A1 APEX1 SYNGR2 TXNIP SIRT2 RPL28 SEPTIN4 NFASC VAT1 NBPF15 PCDH17 KLK6 MAN2A1
TMBIM6 PABPC1 RPL13AP6 FTO NDUFA1 PPIB HTRA1 ZNF365 TRAK2 HSPA2 ODC1 CHCHD2 NOMO2 CUTA AGT IFI6 PSRC1 IFITM3 TECR COX6A1 NFE2L1 SCRN1 PLAAT3 SERPINA3 DYNC1I2
B3GNT1 HLA-A LMO3 PADI2 IFITM1 PSMD2 TCEAL2 UCHL1 SIDT2 SLC25A3 HBA1 CAP1 PSMC1 SNRPD2 RGL1 PTGDS EFHD1 BIN1 VWA1 RPS4Y1 FTL GABBR1 WDR13 CHI3L1 HLA-B
RPS26 FRYL RASSF2 MT1HL1 ALDOA TIMM8B NOP53 FABP5 PCDH9 TMSB10 PRDX1 SYNM MAP4 NAV2 SERPINE2 LRRC8D APLNR DPYSL3 FSTL1 VPS52 PALM LRP4 CD59 BAALC USP47
RPL13 EIF3K RAB13 PSAP ZFP36 P4HTM CIAO2B CLSTN1 JAM3 VPS4A LDHA FXYD1 SPOCK1 TRAPPC12 PRPF8 SLC25A6 PCDHGA9 MGST3 RPS19 TUBB4A LOC100505584 EEIG1 GAB2 MAP7D1 MID1IP1
DENND5A MOBP RPS15A LAP3 ITPKB MAL RPL12 FBXO7 RPL11 ATP6V0E2 RRAGA SOX10 TALDO1 MIF CSRP1 ALDOC TMEM9B UBA52 HMBOX1 NISCH SEPTIN8 NPC2 MDH1 MTCH1 PEA15
FGFR3 USP9X CUEDC2 PPIA NLRP1 ATP5F1A ALDH9A1 ZBED1 SDHAP1 PLOD3 TCEAL4 PSMB7 KBTBD11 RPL22 RPS27 CD99 CD9

Study: GSE19587
